Rosiglitazone
Homo sapiens, Enrichr library LINCS L1000 Chem Pert Consensus Sigs

Set type: genes differentially expressed after treatment with a drug or compound
Resource: https://maayanlab.cloud/sigcom-lincs/#/Download

Up-regulated or higher (249):
ACKR3, ACTA1, ADAP2, ADCY9, ADGRA3, ADGRG6, ADGRL2, AGO2, AHNAK2, AKR1B10, AMMECR1, ANGPTL2, ANKRD27, ARHGAP29, ARHGDIB, ASPN, ASRGL1, ATR, BAZ1A, BGN, BIN1, BOP1, BRD3, C2CD2, C7,
CALML5, CARD10, CBFB, CD14, CD36, CD93, CDC20, CDC25A, CDCA3, CDSN, CFD, CHD9, CHODL, CHST15, CILP, CLU, COL14A1, COL16A1, COL5A1, COL6A2, COMP, CPT1A, CRCT1, CSTA, CX3CR1,
CXCL14, CYTL1, DDX21, DDX39A, DEFB1, DEGS1, DHCR24, DHCR7, DKC1, DLK1, DNMT3B, DPT, DSG1, DUSP3, DUSP7, EEF1D, EFHD2, EIF5B, ELK3, ELN, ELOVL6, ENAH, EPB41L4B, EREG, ERG,
ESF1, ESR1, FADS3, FAM120A, FASN, FBN2, FCN1, FGFBP1, FHOD1, FRZB, G0S2, GAL, GAS1, GASK1B, GLDC, GNA11, GNAL, GOLGA8A, GOLT1B, GRPEL1, GTSE1, HAL, HBB, HMGCS1, HNRNPAB,
HNRNPD, HNRNPH1, HOXC6, HTRA1, IDE, IFNAR2, IFRD2, IGF1, IGF1R, IL1B, IL1RN, IL36G, IMPA2, IRAK1, ISLR, ITSN1, IVL, JADE3, JAM3, JMJD6, KAZN, KCTD12, KIF20A, KLHL23, KLHL41,
KLK6, KLK7, KRT14, LAMP5, LBR, LCN2, LEFTY1, LIPG, LOXL2, LRIG1, LRP8, LRRC17, LSM5, LSM7, LYN, LYZ, MAFB, MAT2A, MATN2, MB, MBP, MCUB, MEOX1, MFAP4, MGLL,
MN1, MPZL2, MSL1, MTA1, MYC, MYH10, NADK, NDN, NFIB, NOLC1, NOP16, NOP2, NOP56, NOTCH2, NOTCH2NLA, NR2F2, NR2F6, NSDHL, NUP85, NUP93, NVL, NXN, OGN, PA2G4, PALMD,
PDGFRL, PDLIM5, PEG3, PEX11A, PI3, PIK3C2B, PLA2G2A, PLAAT3, PLK1, PLXNC1, POLR3G, PPBP, PPIF, PPP1R1A, PRKCD, PSMA7, PSMD11, PTGIS, PUDP, PUM3, PWP1, PXDN, RBP4, REEP1, RGS5,
RIN2, RIOX2, RPIA, RPL10, RUVBL1, S100A12, S100A7, S100A8, S100A9, SACS, SCGB2A1, SCGB2A2, SCNN1A, SELENOP, SERPINB2, SFPQ, SLC38A1, SLPI, SMAD3, SNRPB, SOBP, SOX11, SPARCL1, SPON1, SPRR1A,
SPRR1B, SPRR2B, SPRR3, SQLE, SRM, SRPX2, STAB1, STK10, TAC1, TCF3, TCF4, THBS4, TLR4, TM9SF3, TNMD, TXNL4A, U2AF1, UPK1B, VTCN1, WDR3, ZFC3H1, ZMIZ1, ZNF185, ZNF423

Down-regulated or lower (246):
RAB25, BTG1, TSC22D1, ALDH5A1, BAALC, KYNU, ETV1, FZD6, WIF1, DEPP1, HOXB7, PCP4, GALC, SERPINE2, ITGB4, SOCS1, CUL4B, OPTN, PIP5K1B, CA2, APLP2, SLC4A4, BCL2A1, GAD1, ENPP2,
MGST3, AHR, PCLO, COCH, CD200, PTPRO, SKAP2, CDK14, LETMD1, EAPP, ANGPT1, CD1A, PADI2, GGH, DNAJC6, LAMP3, LY96, ITGA3, TMEM14A, SCN3A, PRAME, BAG3, HPGD, MOXD1, EPS8,
CDC42EP3, ENO2, CCL22, SPATS2, MMP12, CTSS, NFIL3, MXI1, SNX11, SLC1A1, AP2S1, GEM, SSX1, MAOA, ANXA4, CXCL13, MDH1, JOSD1, SPRED2, CITED2, AK5, TSC22D3, ALDH3A2, ASAH1, SFTPB,
MAGEA3, SCG2, SEZ6L2, ISG15, ERAP2, MDFIC, CCDC92, NRN1, KCNJ2, COL11A1, CD52, GADD45B, SNX10, CD83, RAMP1, LOX, ATP8A1, CNN3, ADD3, SERPINI1, ATP2C1, ALCAM, STMN1, SYT17, DRC9,
KIFAP3, ETHE1, MET, CD59, VGLL4, MTMR4, MREG, CHGB, ATP1B1, DPYD, PAM, YPEL5, GLRX, TSPAN7, ADM, CHI3L1, SRC, ZNF274, CYTIP, STC1, GRB7, CCDC28A, TP53I3, DUSP5, TNFRSF11B,
TBXA2R, ACP5, NAV2, SOD2, TGM2, PPP1R3C, PRKCA, VEGFA, HSPA2, PMM1, IVNS1ABP, HLA-DQA1, MMP1, RCAN1, RASGRP1, NT5E, IL7, PON3, EIF1AY, GPNMB, RGS2, CTSH, LTF, CPM, TCIM,
FAM13A, PARM1, ETV5, CEMIP, CCNG2, DKK1, GSDMB, IFI44, SPRY2, DNAJB2, KDM5D, HEXA, TMEM255A, MAGEA6, IRF9, GMNN, SULT1C2, P4HA1, SWAP70, PLPP3, ALDOC, CD44, DUSP10, DRAM1, ABCC3,
IRS2, ACOT7, ATF3, PSMB9, SESN1, DHPS, CCNB1IP1, IL13RA2, GALNT12, IFI6, POLR1D, BEX1, OGFRL1, CAPG, TENT5A, GMPR2, PLEKHB1, USP18, DDIT4, CXADR, PMP22, POSTN, SPP1, RAB27A, SMYD2,
CXCL10, QPCT, SLC67A1, LBH, CD40, TFPI, RIOK3, NUPR1, EPHX2, SPINT2, HERPUD1, PEA15, SGK1, ID3, LY75, ST18, GBE1, FOLR1, CSRP2, CHMP5, IFIH1, TGFBI, SLC7A7, SORBS2, HERC6,
DYNC1I1, ID1, UFC1, TRIM2, RNF128, CHI3L2, NPR3, PLPPR4, BNIP3, ALOX5AP, TMEM158, PTGER4, LRP12, ARNT2, CA11, NR1D2, ZNF277, GNAI1, A2M, FABP7, CADM1
